# CPC004 HEPG2 6H-cgp 57380-10.0

Organism: Homo sapiens
Source: Enrichr library LINCS L1000 Chem Pert
Set type: genes differentially expressed after treatment with a drug or compound
Resource: https://clue.io/

Up-regulated or higher (39):
- CD8A (CD8 subunit alpha)
- RECK (reversion inducing cysteine rich protein with kazal motifs)
- CRB1 (crumbs cell polarity complex component 1)
- CDK5R1 (cyclin dependent kinase 5 regulatory subunit 1)
- CSF2RA (colony stimulating factor 2 receptor subunit alpha)
- PAPPA2 (pappalysin 2)
- MVB12B (multivesicular body subunit 12B)
- CD40 (CD40 molecule)
- STX1A (syntaxin 1A)
- KCNF1 (potassium voltage-gated channel modifier subfamily F member 1)
- ADAM10 (ADAM metallopeptidase domain 10)
- GPRASP3 (G protein-coupled receptor associated sorting protein family member 3)
- RBM15B (RNA binding motif protein 15B)
- OGT (O-linked N-acetylglucosamine (GlcNAc) transferase)
- HAVCR1 (hepatitis A virus cellular receptor 1)
- MIIP (migration and invasion inhibitory protein)
- JUN (Jun proto-oncogene, AP-1 transcription factor subunit)
- EIF4B (eukaryotic translation initiation factor 4B)
- ADAMTS8 (ADAM metallopeptidase with thrombospondin type 1 motif 8)
- ASRGL1 (asparaginase and isoaspartyl peptidase 1)
- SYT11 (synaptotagmin 11)
- TP53BP2 (tumor protein p53 binding protein 2)
- BNC2 (basonuclin zinc finger protein 2)
- CD86 (CD86 molecule)
- PSMA7 (proteasome 20S subunit alpha 7)
- ADH5 (alcohol dehydrogenase 5 (class III), chi polypeptide)
- SYNGR3 (synaptogyrin 3)
- BOP1 (BOP1 ribosomal biogenesis factor)
- BHMT2 (betaine--homocysteine S-methyltransferase 2)
- GAD2 (glutamate decarboxylase 2)
- FOXM1 (forkhead box M1)
- DNTTIP2 (deoxynucleotidyltransferase terminal interacting protein 2)
- HUS1 (HUS1 checkpoint clamp component)
- CPNE6 (copine 6)
- CA4 (carbonic anhydrase 4)
- LINC00472 (long independently transcribed non-coding RNA 472)
- AASS (aminoadipate-semialdehyde synthase)
- ALDH9A1 (aldehyde dehydrogenase 9 family member A1)
- DTNA (dystrobrevin alpha)

Down-regulated or lower (42):
FRS2, RREB1, IGFBP2, PKLR, AFF1, MRPS16, DLEC1, RPL18, ENPP1, DAG1, DHRS2, CAPN10, SOX11, CTNNA1, EDA2R, APOC1, ASGR2, CYP4B1, ZWILCH, CCDC40, CCDC33, CALM1, IGFBP1, CORO1A, ITM2B,
ELP4, DDX19A, RPA1, PDIA6, ABHD2, DCP1A, PPP2R5D, MELK, DENND1A, KAZN, BTF3, ITIH4, CALY, DSCR4, REEP4, FEZ2, NPEPL1
